CPC006 RMUGS 6H-cay10594-20.0
Homo sapiens, Enrichr library LINCS L1000 Chem Pert

Set type: genes differentially expressed after treatment with a drug or compound
Resource: https://clue.io/

Up-regulated or higher (73):
ALG12 SGF29 ZNF93 BMP10 NR2F6 ZP2 ENSA GPATCH8 EPOR PMPCA CD4 CDHR1 GRID2 ZSCAN12 JUN ASRGL1 CCL25 CD3G ZZEF1 CHRDL1 ERG CD6 KAZALD1 DENR GNB5
PTK2B CLDN15 ZNF839 HESX1 ANK2 AMDHD2 GABBR2 POLR1HASP MTCL1 ZNF84 ZRSR2 C5 NPBWR2 ITGB3 ZPBP ZNRF4 RARB DAP ZNF83 ARIH1 ST3GAL6 BCL6 ZNHIT1 ABL1 RRP8
BABAM2 C2CD5 PNLIPRP2 BLOC1S1 BLNK C2orf72 PMP22 ABI2 EPS8 DUSP14 ZNF821 EIF1AX CCDC15 ADH5 TRIM13 H2AC11 SLC14A2 FMO2 CEP83 NOTCH1 OSGIN1 ZSCAN16 C6orf62

Down-regulated or lower (32):
- AP1M2 (adaptor related protein complex 1 subunit mu 2)
- ATP6V1E1 (ATPase H+ transporting V1 subunit E1)
- BNIP3 (BCL2 interacting protein 3)
- BTBD7 (BTB domain containing 7)
- CSGALNACT2 (chondroitin sulfate N-acetylgalactosaminyltransferase 2)
- CTSS (cathepsin S)
- DNMT1 (DNA methyltransferase 1)
- FKBP1A (FKBP prolyl isomerase 1A)
- FOXM1 (forkhead box M1)
- HADHA (hydroxyacyl-CoA dehydrogenase trifunctional multienzyme complex subunit alpha)
- KDM4A (lysine demethylase 4A)
- KIF18B (kinesin family member 18B)
- LHX1 (LIM homeobox 1)
- NPEPL1 (aminopeptidase like 1)
- NPHS1 (NPHS1 adhesion molecule, nephrin)
- NPHS2 (NPHS2 stomatin family member, podocin)
- NPR2 (natriuretic peptide receptor 2)
- NR4A2 (nuclear receptor subfamily 4 group A member 2)
- NTRK2 (neurotrophic receptor tyrosine kinase 2)
- P2RY2 (purinergic receptor P2Y2)
- PKLR (pyruvate kinase L/R)
- RAB11B (RAB11B, member RAS oncogene family)
- RBCK1 (RANBP2-type and C3HC4-type zinc finger containing 1)
- REEP4 (receptor accessory protein 4)
- RREB1 (ras responsive element binding protein 1)
- SFRP1 (secreted frizzled related protein 1)
- TAFAZZIN (tafazzin, phospholipid-lysophospholipid transacylase)
- TAPBPL (TAP binding protein like)
- TBC1D1 (TBC1 domain family member 1)
- TMEM161A (transmembrane protein 161A)
- TXNRD1 (thioredoxin reductase 1)
- UBE3C (ubiquitin protein ligase E3C)
